LGR4 knockdown 96h PC3
Homo sapiens, Enrichr library L1000 Kinase and GPCR Perturbations

Set type: genes differentially expressed after knockdown, knockout, mutation or overexpression of the named gene
Resource: https://clue.io/

Up-regulated or higher (300):
NUP188, KLK3, HNRNPM, NBR1, KIF22, RBFA, SIRPG, BNIP2, SLC38A1, HPR, GABARAPL3, NCLN, MORC2, PKDREJ, RECQL5, KCTD17, LOC220077, RABGGTA, ZIC4, RNF185, MAGEA10, NCAM2, SLC4A5, RPA4, HOXC10,
UBR5, LOC100130741, TAF7, TTC12, BCL2L14, SND1-IT1, LARS1, SREBF2, MEP1B, NLGN4X, MOS, MFSD11, CHRNB4, MCPH1, CD7, CNOT1, RABGAP1L, MTHFR, PHLDA3, PCDHA2, FUT6, PROSER1, IRF3, LRRC37A3, ZNF324B,
CCT5, TAP2, KSR1, SLC35H1, MUC7, KIF26B, EPB41, MMP16, CCDC57, NEDD4L, PPCDC, TNIP3, PASK, TMSB10, CAMK4, C22orf31, PRSS21, PSG1, NUP88, CXXC1, RABEPK, ERI3, ARRB1, PYGO1, PHF2,
GPR132, FETUB, SMIM14, WAS, SNX1, NR2C2, CDO1, XYLB, ZNF771, EVPL, AGO4, CHRNB2, RPS17, ACRV1, LRP4, FYN, RPRD1A, SEC24D, BSPRY, DDX51, APOA1, IGKV1D-8, KCNQ1DN, IL16, FER,
GP6, EP400, GTPBP1, ERCC8, RXFP3, GP9, CEP250, MFAP3, UBA7, HP, RUNX1, DLK2, FBXO22, QTMAN, KIF25, RPH3A, TNFRSF25, MEGF9, KLF17P1, CHD4, ZNF675, CD226, IL23A, DAB1, FCGR1BP,
RPL10L, GGA3, MICU1, DYRK3, CA11, SMIM2, CSNK1D, TNFRSF1A, ANKRD28, TINAGL1, ZNF839, FASLG, ZNF292, LIPA, ZPBP, MBNL3, SPIDR, PRPF18, HLA-C, RUVBL1, MED17, KLKB1, BHMT2, IL20RA, SUPT7L,
ENTPD3, AP5Z1, EFCAB6, NPY4R, FAM53B, RBCK1, SLC6A16, VCX2, RXRB, ACTL7A, SYNCRIP, CES1, SAFB2, DHRS2, HUS1, SYT12, GUCY1A2, SYNGR4, EPS15L1, GRM5, PRKDC, NIPBL, GBA1LP, ADGRL1, SOX30,
USP5, OR7C1, KLHL1, TRMO, MZF1, NPHS1, PKP4, MAPKAPK5, FUS, PCDHGA8, LIG3, HIVEP1, NEUROG1, ADRA2C, ACAP2, IL21, GDNF, NCOA1, C5orf22, AFG2B, NTRK3, HBP1, IQSEC3, CCDC25, KAT8,
APAF1, CSDE1, CLOCK, PPP4R2, RMC1, CDC123, IL6ST, ATF7, ICE2, KMT2D, UBOX5, ZNF157, LINC00597, HAT1, HLCS, ZP2, CERNA1, ZZZ3, CCT8L2, RNF8, LHX6, CCDC81, RPL35A, INTS8, LOC399491,
EEF1A2, VRTN, FBLN2, XPNPEP3, SLC12A6, DNASE1L2, SAYSD1, EXOC7, GSC2, RPL37A, HRH2, PRR5, FMO6P, ST6GALNAC5, PYHIN1, GLP1R, ASB6, RARS2, MFAP3L, DMBT1, SLC8A1, E2F3, RPL7, INHBE, ACADVL,
ZSCAN2, NABP1, NUP214, DDX27, CD52, RHO, PROC, SMARCA2, PHF3, SERPINA10, IGKV1-5, SRRT, TNNT1, URB1, FRMD4B, GTF2A1, RPS6KA2, TAAR2, ST8SIA5, ZNF280B, MDK, CSNK1G1, MED31, FLJ20712, SLC35A1,
MRM1, SOHLH2, ATF4, MORC1, LYRM9, HCG4, UNC93A, G3BP1, RPS9, CRBN, KIF25-AS1, PJA2, NXF2, GSTM2, DPM1, LINS1, CSTPP1, CACNB2, SLC1A4, GYPE, SUZ12, C5, PKD1P1, BMP3, MTG1

Down-regulated or lower (300):
KPNA3, ZNF43, ZMYND10, NT5M, HCRTR1, COXFA4L2, TRIM36, HAVCR1, RNF122, SLC4A2, MT1G, B9D2, STAMBPL1, ASB7, LRRC75B, GLI1, ASIC4, CT55, DDT, AP3B2, NRBP1, PDK4, DAD1, RAN, MLL4,
CLCNKB, PTGER1, ZNF613, WASHC4, TAOK2, COA1, NDUFA9, MBIP, DDX19A, KL, CCL5, SNPH, GLB1L, EDDM3A, ZMYM5, PPFIA4, FIRRM, CEP68, BSN, TBC1D22B, COL4A4, SNX29P2, RAPSN, VPS13C, NDUFAF7,
ACVR1, DNAH7, ZFTA, JPT2, HSD11B2, SLC9A7, HSD17B14, CDCA3, PLOD3, CENPT, NCOA2, ARFGAP1, LINC00115, TUBGCP5, TOX3, POLR2C, SLC35C1, ZNF263, RABL6, NBN, PLK4, PEX1, CDK2AP2, CLCN2, ACSL6,
HS3ST3B1, TTK, DERL2, MRPS28, GOLGA2P5, PHF1, PIGR, CSNK1G2, SPSB3, SCN7A, MYO19, PRDM13, VCL, GOLGA1, CEP162, NKAIN1, GPR25, CEP97, SUN1, OR3A2, NME7, TFPI2, SHANK2, MEST, CLIC5,
VN1R1, SLC18A1, MMP24, FKBPL, EXT2, MATCAP2, TNFRSF21, KLHL36, BUB3, ZNF254, CRYBG1, RHOC, ADAMTSL2, GAL3ST1, CKB, NAGPA, NVL, CADPS, LY6G6D, LRPPRC, DEPDC5, PNPLA2, XRCC4, SCN3A, ZNF480,
MEX3D, ABCC1, HTR1F, MIA2, BICRA, MAP3K9, MEAF6, BEND5, NPY5R, TBXT, H4C13, CDY1, RWDD1, NR2F6, SRRM1, APIP, ACSL1, LOXL2, KLHL29, BIN1, RGP1, PTPA, POLD3, ABCB6, RRM2,
SLC17A3, INPPL1, CDH4, ZNF3, TM9SF3, UBXN6, PPM1B, KLHDC10, RELA, HEXA, ZKSCAN7, MAGEC2, CCDC70, PIGZ, H2BC3, MAP4K4, KDM5B, DERA, ZBTB5, PLCH1, SPPL2B, CEP350, EREG, HLA-DMB, MOSPD2,
MRPL4, SGK1, TCF12, NAGK, LRRC19, TOLLIP, GPR135, RAB1A, ZNF136, CLCN7, EIF2B4, RNF2, LRAT, ICAM4, LINC03124, PAQR5, LGSN, ZCCHC8, TYRO3, ELOC, PTGER3, NRG1, YARS2, HBZ, ETV2,
LRRC23, WNT10B, ZNF174, PDE4D, RFPL2, PIK3C3, AGRN, NAP1L2, ZNF668, RPS15, SLC35F5, RTL8C, ENTPD5, RANBP3, TRMT61A, RNFT1, TIMM23, CEP295, TIA1, CEP290, TRAF2, ZNF322P1, HSPA12A, NIN, FBXL18,
DDX47, SYDE1, SLAMF7, ZSCAN31, CYP7B1, FKRP, LRRC31, TCTN1, TUBA4A, PDX1, SENP7, DDX25, PRKRIP1, TIMM17A, BBS7, NAA35, CCDC86, BCORL1, NME1, SCRN3, RCAN2, CAPN11, LRFN3, CCNT2, MXD1,
NPAS1, BLZF1, RPGRIP1L, GPS2, NPR2, BBS4, ZBTB6, ARL14, LONP1, OPRD1, PGP, TIMP1, RAD51B, CCDC181, ZWINT, FASTKD2, FGF8, OSM, NACA2, SSR3, MIPEP, ARHGEF17, HHLA2, PCMT1, POLR3K,
KAT2B, CCL2, TRPC1, AATF, GABRG3, SEPTIN6, NDUFAF5, PRKN, ZNF358, SAP30BP, SYT5, ASCL2, MAP4K3, SMPDL3B, DHX58, CRYBB2P1, USP9Y, MROH9, GID8, LEPR, CLUL1, FKBP4, SUMO1, ANKS1B, CPNE6
